trichostatin A-6064
Homo sapiens, Harmonizome dataset CMAP Signatures of Differentially Expressed Genes for Small Molecules

Set type: small molecule perturbation
Association: gene-small molecule associations by differential expression of gene following small molecule perturbation
Measurement: gene expression by microarray

Increased expression (98):
LIMA1, PSMB9, RNASE4, NAP1L3, ZNF204P, WHRN, FYN, CRISPLD2, WIPI1, SERPINB9, SERPINI1, IFI6, TENT5C, FSCN1, RTN2, DHRS2, PML, ELOVL4, ZBTB18, KLHL24, DPYSL4, GABARAPL1, RGL1, ERO1B, ZNF10,
SYT11, ANG, HOXA1, HEY1, STON1, ARMCX2, SFXN3, RPL3L, GRK5, RGS2, PTCH1, CORO1A, NPC1, NME5, CXADR, ST3GAL5, SIRT4, ADM, CDKN2D, SYNE3, RUNDC3B, SELENOP, PBXIP1, NR6A1, SLC30A3,
AHNAK2, GLDC, TNIK, TBXA2R, TRIM2, EFNB3, MAP1B, TIMP3, ACSBG1, CEP112, SH3GL3, MMD, NXN, RND1, CLGN, MUC3B, STXBP1, GCHFR, DNAJC12, CYP46A1, PRPH, PADI3, CSRP2, ZDHHC11, EFNA3,
MARK4, SAT1, SERPINB5, IFIT1, FKBP1B, CA5B, TMOD2, KIF21B, SLC17A7, GLRX, KLHL25, CRYBG2, LYST, CYLD, PIK3CD, TRAFD1, RAI2, WDR19, GABBR1, GEM, DNAI7, AKAP12, ZCCHC24

Decreased expression (100):
- ACKR3 (atypical chemokine receptor 3)
- ADGRA3 (adhesion G protein-coupled receptor A3)
- ADNP (activity dependent neuroprotector homeobox)
- AEN (apoptosis enhancing nuclease)
- AP5S1 (adaptor related protein complex 5 subunit sigma 1)
- ASPSCR1 (ASPSCR1 tether for SLC2A4, UBX domain containing)
- BRINP3 (BMP/retinoic acid inducible neural specific 3)
- CASD1 (CAS1 domain sialic acid O acetyltransferase 1)
- CBFA2T3 (CBFA2/RUNX1 partner transcriptional co-repressor 3)
- CCND1 (cyclin D1)
- CDK3 (cyclin dependent kinase 3)
- CISH (cytokine inducible SH2 containing protein)
- CLCF1 (cardiotrophin like cytokine factor 1)
- COIL (coilin)
- CTCF (CCCTC-binding factor)
- CTDSP1 (CTD small phosphatase 1)
- DGAT1 (diacylglycerol O-acyltransferase 1)
- DIO2 (iodothyronine deiodinase 2)
- DKK1 (dickkopf Wnt signaling pathway inhibitor 1)
- DNM3 (dynamin 3)
- DNMT3A (DNA methyltransferase 3 alpha)
- EGR3 (early growth response 3)
- EHMT1 (euchromatic histone lysine methyltransferase 1)
- ERN2 (endoplasmic reticulum to nucleus signaling 2)
- FAM30A (family with sequence similarity 30 member A)
- FBXO22 (F-box protein 22)
- FJX1 (four-jointed box kinase 1)
- FOXC1 (forkhead box C1)
- FOXI1 (forkhead box I1)
- GABPA (GA binding protein transcription factor subunit alpha)
- GATA3 (GATA binding protein 3)
- GMEB1 (glucocorticoid modulatory element binding protein 1)
- GPR87 (G protein-coupled receptor 87)
- INHBB (inhibin subunit beta B)
- IRF2BP1 (interferon regulatory factor 2 binding protein 1)
- IRS1 (insulin receptor substrate 1)
- IRX5 (iroquois homeobox 5)
- ITPKB (inositol-trisphosphate 3-kinase B)
- KEAP1 (kelch like ECH associated protein 1)
- KLF3 (KLF transcription factor 3)
- LMNB1 (lamin B1)
- LRRC61 (leucine rich repeat containing 61)
- LY6D (lymphocyte antigen 6 family member D)
- LY6G5C (lymphocyte antigen 6 family member G5C)
- MCM9 (minichromosome maintenance 9 homologous recombination repair factor)
- MEPCE (methylphosphate capping enzyme)
- METTL1 (methyltransferase 1, tRNA methylguanosine)
- METTL8 (methyltransferase 8, tRNA N3-cytidine)
- MSI1 (musashi RNA binding protein 1)
- MSL1 (MSL complex subunit 1)
- MYC (MYC proto-oncogene, bHLH transcription factor)
- NIPAL2 (NIPA like domain containing 2)
- NOD1 (nucleotide binding oligomerization domain containing 1)
- NRIP1 (nuclear receptor interacting protein 1)
- NUAK1 (NUAK family kinase 1)
- PCDHA9 (protocadherin alpha 9)
- PEX26 (peroxisomal biogenesis factor 26)
- PHLDA3 (pleckstrin homology like domain family A member 3)
- PLK1 (polo like kinase 1)
- POGK (pogo transposable element derived with KRAB domain)
- PPRC1 (PPARG related coactivator 1)
- PRNP (prion protein (Kanno blood group))
- RASGRP1 (RAS guanyl releasing protein 1)
- RBM23 (RNA binding motif protein 23)
- RRS1 (regulator of ribosome synthesis 1)
- SBNO2 (strawberry notch homolog 2)
- SEMA4C (semaphorin 4C)
- SFMBT1 (Scm like with four mbt domains 1)
- SH2D4A (SH2 domain containing 4A)
- SLC35F2 (solute carrier family 35 member F2)
- SLC66A1 (solute carrier family 66 member 1)
- SLC6A14 (solute carrier family 6 member 14)
- SNHG20 (small nucleolar RNA host gene 20)
- SOX12 (SRY-box transcription factor 12)
- SREK1 (splicing regulatory glutamic acid and lysine rich protein 1)
- STC2 (stanniocalcin 2)
- TDRD3 (tudor domain containing 3)
- TLCD3A (TLC domain containing 3A)
- TMEM268 (transmembrane protein 268)
- TOE1 (target of EGR1, exonuclease)
- TRIB3 (tribbles pseudokinase 3)
- TRIM16 (tripartite motif containing 16)
- TRIM8 (tripartite motif containing 8)
- TRPS1 (transcriptional repressor GATA binding 1)
- TSKU (tsukushi, small leucine rich proteoglycan)
- UBL4A (ubiquitin like 4A)
- UBTF (upstream binding transcription factor)
- VPS9D1 (VPS9 domain containing 1)
- WDR74 (WD repeat domain 74)
- XBP1 (X-box binding protein 1)
- YJU2 (YJU2 splicing factor homolog)
- YY2 (YY2 transcription factor)
- ZBED1 (zinc finger BED-type containing 1)
- ZHX2 (zinc fingers and homeoboxes 2)
- ZIC1 (Zic family zinc finger 1)
- ZMIZ1 (zinc finger MIZ-type containing 1)
- ZNF33B (zinc finger protein 33B)
- ZNF532 (zinc finger protein 532)
- ZNF692 (zinc finger protein 692)
- ZNF787 (zinc finger protein 787)
